Organism: Homo sapiens
Source: Enrichr library RNAseq Automatic GEO Signatures Human
Set type: genes differentially expressed between conditions of a GEO RNA-seq study

Up-regulated or higher (250):
AASDHPPT, ADAM10, ADGRL3, AKAP11, AKAP9, ANKIB1, AQR, ARL5A, ARL5B, ARPP19, ATAD1, ATM, ATP11B, ATP5F1C, ATR, ATRX, B2M, BAALC, BBX, BCAN, BCHE, BIRC2, BNIP2, BRCA2, BRWD1,
BTAF1, BTBD3, BZW1, CAPZA2, CCDC82, CCNH, CCT2, CCT6A, CCT8, CDK6, CEP97, CHD1, CHD9, CHMP5, CHUK, CLDND1, CLNS1A, CLOCK, CLTC, COA1, COL20A1, COPS2, CRNKL1, CSTF2T, CTNNB1,
CTTNBP2, CUL5, DBI, DCUN1D1, DDX50, DDX52, DHX15, DHX40, DISC1, DMTF1, DMXL2, DSEL, EEA1, EEF1A1, EID1, EIF2A, EIF4A1, EIF4A2, ERBIN, ESF1, ETV1, EXOC1, FAM133B, FAM3C, FBXL5,
FIP1L1, FNDC3A, FOXN2, FREM2, FRYL, FXR1, GAD1, GDI2, GHITM, GLUD1, GMFB, GNB4, GPM6B, GTF3C3, HEATR1, HSPA13, IBTK, IDI1, IL6ST, ING3, IREB2, ITCH, ITGB8, ITPRID2, JMJD1C,
KANK1, KDM5A, KIAA1143, KIF5B, KLHL5, KPNA1, KRIT1, LAP3, LDHB, LIMA1, LRP6, LRPPRC, LRRC58, LRRK2, LSM8, LTN1, MAML2, MAP2K4, MAP3K1, MBNL1, MED13, MET, MIER3, MIR9-1HG, MKLN1,
MMP16, MTMR2, MTREX, MTX3, NCOA4, NES, NIPSNAP2, OCIAD1, OSBPL8, PAFAH1B2, PAICS, PARG, PAXBP1, PCDH9, PCMTD2, PDGFRA, PDZD8, PEX1, PGM2, PHF14, PHF3, PIK3CA, PJA2, PMP2, PNPLA8,
POLR2B, POLR2M, PON2, POT1, POU3F2, PPP4R2, PPP6R3, PREX1, PRKAR1A, PRPF40A, PSMD14, PTEN, PTN, PTPRZ1, PTTG1IP, PURB, QKI, RAB8B, RANBP2, RANBP6, RASA1, RB1, RCN2, REST, REV3L,
RHOBTB3, RO60, RPL15, RPL4, RPL9P8, RPS25, RSL24D1, RSU1, SACK1A, SACS, SCFD2, SCN1A, SEC23B, SECISBP2L, SEMA5A, SEPTIN7, SF3B1, SKIC3, SLC30A9, SLC39A6, SLF2, SMU1, SOX6, SPRED1, SRI,
SRP72, STAG1, SUGT1, TAGLN3, TAOK1, TASOR, TASOR2, TBL1XR1, TCF12, THAP12, TM9SF3, TMED7, TMEM33, TMEM87A, TOMM70, TPP2, TPR, TPT1, TRAPPC13, TSPAN3, TWF1, U2SURP, UBR1, UHMK1, VCAN,
VPS13C, VPS35, VPS41, VPS8, VTA1, WAPL, WASHC4, WDR35, WDR36, WNK3, XPO4, XRCC5, XRN1, XRN2, YME1L1, ZBTB37, ZDHHC21, ZEB1, ZMYM2, ZNF148, ZNF22, ZNF24, ZNF354B, ZNF678, ZNF680

Down-regulated or lower (249):
AACS, ABCD4, ABLIM3, AC093838.4, ACIN1, ACTL6B, ACTN1, ADCY3, ADD2, ADGRB2, ADGRL1, ADM, AFAP1, AFMID, AHDC1, AKAP1, AKAP17A, AMIGO2, AP1G2, ARID1A, ART5, ATN1, ATP13A2, BASP1, BCAR3,
BICDL1, BRF1, BSN, CARMIL3, CBFA2T2, CBX6, CCDC88C, CDCA3, CDK16, CDKN2A, CELF3, CELSR3, CENPV, CEP170B, CHGB, CHRNB2, CIC, CIZ1, CLSTN1, CLSTN2, CLVS2, CMIP, CPLX2, CPSF1, CROCC,
CROCCP2, CRYBG1, CRYBG2, DAAM1, DENND3, DFFA, DGKZ, DHRS4, DISP2, DLX5, DNMT3A, EBP, ECE1, EDN2, ELAPOR1, ELAVL2, ENO2, EPHA10, EVL, F11R, FAM135B, FLRT2, FOXA1, FOXG1, FOXK2,
FOXN3, FOXP1, FRAS1, FRMPD4, GAA, GABRB3, GAS7, GNAO1, GPAT4, GPR149, GRK1, GSE1, HCN3, HEG1, HOXA10, HOXA9, HSPA4L, HSPB1, IGSF3, IGSF9, INA, INSYN2B, INTS11, ISL1, ITGA9,
JPH4, KANK2, KIF1A, KIFC2, KIRREL2, KLF10, KLHL29, KNCN, KRT83, LAMA3, LARP1, LHX6, LHX9, LIMK2, LMNA, LMO3, LRFN2, LRRC7, LZTS1, MAGI3, MAP3K9, MAP7D1, MAPK8IP1, MAST1, MAST2,
MINK1, MLXIP, MMACHC, MMP24, MMP9, MOB3C, MROH1, MT-ND6, MTA1, MTA3, MTCL1, MYH9, MYO18A, MYO19, MYT1L, NADK, NALF1, NALF2, NAV2, NBEAL2, NCOR2, NECTIN1, NEURL1B, NFIX, NHLH2,
NKX2-1, NMNAT2, NPIPA1, NPTXR, NRG1, NRG3, NSG1, NUP210, OBSCN, OCA2, OLFM1, ONECUT2, P3H3, PACS2, PALMD, PAWR, PCDHB2, PER2, PHACTR1, PHACTR4, PHF21B, PHRF1, PIK3R3, PILRB, PIM1,
PITPNM3, PKD1, PKD1P6, PLCXD1, PLEKHG3, PLEKHH3, PLP2, PLXNB2, PLXND1, PNKP, PNMA8A, PPEF2, PPFIA4, PPP1R13B, PRSS12, PTMS, PTPRF, RAB15, RAI1, RAI2, RIPOR2, RP11-1023L17.2, RP11-1212A22.1, RP13-726E6.2, RUSC1,
SBK1, SCGN, SCN3B, SCRIB, SDC1, SEMA4D, SEZ6, SH2B1, SH3PXD2A, SLC1A4, SLC25A6, SLC43A3, SLC6A15, SLC7A5, SLC9A1, SNAP25, SPTB, SRCIN1, SRRM4, ST3GAL1, ST8SIA3, STAC, STK10, STMN4, STXBP1,
SUN2, SVOP, SYBU, SYNPO, SYP, SYTL1, TBC1D25, TCF20, TFR2, TNNI3, TNRC18, TONSL, TP73, TUSC1, TXLNA, UNC13A, UNC5B, VAMP1, WDR13, XKR7, XRCC3, ZBED1, ZFHX2, ZFHX3

Set: Penetrant Idh1 Provides Benefit GSE105447 1
Study: GSE105447
